# myosmine-3634

Organism: Homo sapiens
Source: Harmonizome dataset CMAP Signatures of Differentially Expressed Genes for Small Molecules
Set type: small molecule perturbation
Association: gene-small molecule associations by differential expression of gene following small molecule perturbation
Measurement: gene expression by microarray

Increased expression (100):
- CD58 (CD58 molecule)
- MAFF (MAF bZIP transcription factor F)
- LCAT (lecithin-cholesterol acyltransferase)
- C6 (complement C6)
- CYP17A1 (cytochrome P450 family 17 subfamily A member 1)
- ANKMY1 (ankyrin repeat and MYND domain containing 1)
- LMNB1 (lamin B1)
- STMN3 (stathmin 3)
- AQP7 (aquaporin 7)
- WDR62 (WD repeat domain 62)
- WSCD1 (WSC domain sialate O sulfotransferase 1)
- MSMB (microseminoprotein beta)
- SULT1C2 (sulfotransferase family 1C member 2)
- TCF7L1 (transcription factor 7 like 1)
- AP3B2 (adaptor related protein complex 3 subunit beta 2)
- PKD1 (polycystin 1, transient receptor potential channel interacting)
- EFNB3 (ephrin B3)
- LTBP4 (latent transforming growth factor beta binding protein 4)
- STS (steroid sulfatase)
- AAGAB (alpha and gamma adaptin binding protein)
- GBP1 (guanylate binding protein 1)
- ANKRD2 (ankyrin repeat domain 2)
- GP2 (glycoprotein 2)
- PGGHG (protein-glucosylgalactosylhydroxylysine glucosidase)
- CXCR4 (C-X-C motif chemokine receptor 4)
- HDC (histidine decarboxylase)
- CES3 (carboxylesterase 3)
- CALML3 (calmodulin like 3)
- IFI6 (interferon alpha inducible protein 6)
- SCGN (secretagogin, EF-hand calcium binding protein)
- CCZ1 (CCZ1 vacuolar protein trafficking and biogenesis associated)
- MST1 (macrophage stimulating 1)
- NR6A1 (nuclear receptor subfamily 6 group A member 1)
- ARHGAP1 (Rho GTPase activating protein 1)
- TUBBP5 (tubulin beta pseudogene 5)
- CAMK2G (calcium/calmodulin dependent protein kinase II gamma)
- HSD17B14 (hydroxysteroid 17-beta dehydrogenase 14)
- INPP5B (inositol polyphosphate-5-phosphatase B)
- ICAM2 (intercellular adhesion molecule 2)
- BNC2 (basonuclin zinc finger protein 2)
- ZNF471 (zinc finger protein 471)
- MR1 (major histocompatibility complex, class I-related)
- ECE1 (endothelin converting enzyme 1)
- AHNAK (AHNAK nucleoprotein)
- H6PD (hexose-6-phosphate dehydrogenase/glucose 1-dehydrogenase)
- SLC30A3 (solute carrier family 30 member 3)
- MN1 (MN1 proto-oncogene, transcriptional regulator)
- ADRB3 (adrenoceptor beta 3)
- TBC1D8 (TBC1 domain family member 8)
- RAPGEF2 (Rap guanine nucleotide exchange factor 2)
- IFIT3 (interferon induced protein with tetratricopeptide repeats 3)
- PALM (paralemmin)
- RAG2 (recombination activating 2)
- NF1 (neurofibromin 1)
- TRANK1 (tetratricopeptide repeat and ankyrin repeat containing 1)
- HNRNPM (heterogeneous nuclear ribonucleoprotein M)
- SERPINI2 (serpin family I member 2)
- CAPZB (capping actin protein of muscle Z-line subunit beta)
- HIPK2 (homeodomain interacting protein kinase 2)
- PNLIPRP2 (pancreatic lipase related protein 2 (gene/pseudogene))
- EPM2A (EPM2A glucan phosphatase, laforin)
- CD177 (CD177 molecule)
- ADD2 (adducin 2)
- RRBP1 (ribosome binding protein 1)
- TNFRSF25 (TNF receptor superfamily member 25)
- CSDC2 (cold shock domain containing C2)
- COL1A2 (collagen type I alpha 2 chain)
- OGFR (opioid growth factor receptor)
- CD1E (CD1e molecule)
- ORAI3 (ORAI calcium release-activated calcium modulator 3)
- ERCC2 (ERCC excision repair 2, TFIIH core complex helicase subunit)
- ANGPTL2 (angiopoietin like 2)
- PTK2B (protein tyrosine kinase 2 beta)
- VSX1 (visual system homeobox 1)
- MAPK8IP1 (mitogen-activated protein kinase 8 interacting protein 1)
- EFR3B (EFR3 homolog B)
- TAP2 (transporter 2, ATP binding cassette subfamily B member)
- NRG2 (neuregulin 2)
- HERC2P3 (HERC2 pseudogene 3)
- BLTP1 (bridge-like lipid transfer protein family member 1)
- LTC4S (leukotriene C4 synthase)
- RND1 (Rho family GTPase 1)
- CLIP2 (CAP-Gly domain containing linker protein 2)
- GAD2 (glutamate decarboxylase 2)
- PCDHB11 (protocadherin beta 11)
- HR (HR lysine demethylase and nuclear receptor corepressor)
- IL1RN (interleukin 1 receptor antagonist)
- BMP6 (bone morphogenetic protein 6)
- FLOT1 (flotillin 1)
- DCN (decorin)
- AZGP1 (alpha-2-glycoprotein 1, zinc-binding)
- DST (dystonin)
- MYBPC3 (myosin binding protein C3)
- RHEB (Ras homolog, mTORC1 binding)
- ATXN7L1 (ataxin 7 like 1)
- ACO2 (aconitase 2)
- PCSK6 (proprotein convertase subtilisin/kexin type 6)
- FAM182B (family with sequence similarity 182 member B)
- MAN1A2 (mannosidase alpha class 1A member 2)
- B3GNT4 (UDP-GlcNAc:betaGal beta-1,3-N-acetylglucosaminyltransferase 4)

Decreased expression (96):
ACADS, ACTL8, ANKRD36, APLP1, APOBEC3C, ARHGAP4, ARID3B, C2orf68, C8ORF60, CACNA1H, CCDC121, CCNK, CCP110, CGREF1, CHKB, CHRM3, CHRNG, CLGN, CLUHP3, CNGB3, CNNM1, CNPY4, CRY2, CSTA, CTRL,
CTSF, CXXC4, DEAF1, DEPDC5, DNAH7, DOK5, DUSP2, EHMT1, EPN1, EPPK1, ETV7, FAABTP, FBXL7, FLJ22184, FRMD1, GADD45G, GK3, GLDC, GNG13, H2AC18, H4C5, HDAC7, HOXC8, HTR1E, HYAL1,
IL18, IRX4, ITIH2, KCNN2, KCTD17, KLRG1, LARP6, LIME1, LINC03124, LZTS3, MADCAM1, MAGEA5P, MRPL41, ONECUT2, PCDHA5, PDE12, PLA2G2A, PLCD1, PLD2, POLR1F, POLR1HASP, POPDC3, PTDSS2, RAB3IL1, RASL11B,
RCAN3, REM1, RPL10L, SLN, SMARCD3, SNTA1, SREK1IP1, STAG3L1, STIM1, TBKBP1, TENT5C, THBS3, TRDMT1, TRPV1, TSPAN5, TUBA3C, TUT1, VIPR1, ZNF10, ZNF696, ZSCAN2
